Organism: Homo sapiens
Source: Harmonizome dataset Tahoe Therapeutics Tahoe 100M Perturbation Atlas
Set type: drug perturbation
Association: gene-drug perturbation associations by differential expression of gene following drug perturbation
Measurement: gene expression by RNA-seq

Increased expression (100):
- IGFBP3 (insulin like growth factor binding protein 3)
- AKAP12 (A-kinase anchoring protein 12)
- HSP90AB1 (heat shock protein 90 alpha family class B member 1)
- MT2A (metallothionein 2A)
- PITPNC1 (phosphatidylinositol transfer protein cytoplasmic 1)
- LEF1 (lymphoid enhancer binding factor 1)
- HILPDA (hypoxia inducible lipid droplet associated)
- ASPH (aspartate beta-hydroxylase)
- TANC2 (tetratricopeptide repeat, ankyrin repeat and coiled-coil containing 2)
- FOSL1 (FOS like 1, AP-1 transcription factor subunit)
- EGLN1 (egl-9 family hypoxia inducible factor 1)
- HIVEP3 (HIVEP zinc finger 3)
- GBE1 (1,4-alpha-glucan branching enzyme 1)
- BABAM2 (BRISC and BRCA1 A complex member 2)
- RPS12 (ribosomal protein S12)
- HIF1A (hypoxia inducible factor 1 subunit alpha)
- RNF145 (ring finger protein 145)
- RFX7 (regulatory factor X7)
- SETD5 (SET domain containing 5)
- PTPN12 (protein tyrosine phosphatase non-receptor type 12)
- KTN1 (kinectin 1)
- FAM117B (family with sequence similarity 117 member B)
- ZFP36 (ZFP36 zinc finger CCCH-type)
- BNIP3 (BCL2 interacting protein 3)
- MDGA2 (MAM domain containing glycosylphosphatidylinositol anchor 2)
- PDIA3 (protein disulfide isomerase family A member 3)
- PRRC2C (proline rich coiled-coil 2C)
- PRKRIP1 (PRKR interacting protein 1)
- UBA6 (ubiquitin like modifier activating enzyme 6)
- NAMPT (nicotinamide phosphoribosyltransferase)
- RNF150 (ring finger protein 150)
- VEGFA (vascular endothelial growth factor A)
- RPL21 (ribosomal protein L21)
- TOP2A (DNA topoisomerase II alpha)
- CHSY1 (chondroitin sulfate synthase 1)
- PDK3 (pyruvate dehydrogenase kinase 3)
- NUP58 (nucleoporin 58)
- PLIN2 (perilipin 2)
- RPS6 (ribosomal protein S6)
- SPARC (secreted protein acidic and cysteine rich)
- IMMP2L (inner mitochondrial membrane peptidase subunit 2)
- MSN (moesin)
- ZNF292 (zinc finger protein 292)
- RPS2 (ribosomal protein S2)
- PRELID2 (PRELI domain containing 2)
- TBK1 (TANK binding kinase 1)
- ACSL3 (acyl-CoA synthetase long chain family member 3)
- ANKRD12 (ankyrin repeat domain 12)
- CD109 (CD109 molecule)
- PCBP2 (poly(rC) binding protein 2)
- ESYT2 (extended synaptotagmin 2)
- ANXA5 (annexin A5)
- ZNF638 (zinc finger protein 638)
- LNPK (lunapark, ER junction formation factor)
- CHD1L (chromodomain helicase DNA binding protein 1 like)
- ATP2B1 (ATPase plasma membrane Ca2+ transporting 1)
- CENPF (centromere protein F)
- RPL37A (ribosomal protein L37a)
- SRSF11 (serine and arginine rich splicing factor 11)
- ARRDC3 (arrestin domain containing 3)
- P4HB (prolyl 4-hydroxylase subunit beta)
- TMF1 (TATA element modulatory factor 1)
- PLOD2 (procollagen-lysine,2-oxoglutarate 5-dioxygenase 2)
- PNISR (PNN interacting serine and arginine rich protein)
- NFE2L1 (NFE2 like bZIP transcription factor 1)
- IL6ST (interleukin 6 cytokine family signal transducer)
- SREK1 (splicing regulatory glutamic acid and lysine rich protein 1)
- VMP1 (vacuole membrane protein 1)
- P4HA1 (prolyl 4-hydroxylase subunit alpha 1)
- LRRFIP1 (LRR binding FLII interacting protein 1)
- SUCO (SUN domain containing ossification factor)
- LHFPL6 (LHFPL tetraspan subfamily member 6)
- ENO1 (enolase 1)
- RNF24 (ring finger protein 24)
- RPL17-C18orf32 (RPL17-C18orf32 readthrough)
- FRMD6 (FERM domain containing 6)
- DSTN (destrin, actin depolymerizing factor)
- PDE4D (phosphodiesterase 4D)
- PABPN1 (poly(A) binding protein nuclear 1)
- POLR3G (RNA polymerase III subunit G)
- LGALS3 (galectin 3)
- TPM3 (tropomyosin 3)
- PHF21A (PHD finger protein 21A)
- SERPINA3 (serpin family A member 3)
- SET (SET nuclear proto-oncogene)
- SSBP3 (single stranded DNA binding protein 3)
- MKI67 (marker of proliferation Ki-67)
- YEATS2 (YEATS domain containing 2)
- YWHAG (tyrosine 3-monooxygenase/tryptophan 5-monooxygenase activation protein gamma)
- NGLY1 (N-glycanase 1)
- SRRM2 (serine/arginine repetitive matrix 2)
- SPRED1 (sprouty related EVH1 domain containing 1)
- MKRN1 (makorin ring finger protein 1)
- RPL11 (ribosomal protein L11)
- SPICE1 (spindle and centriole associated protein 1)
- CCNL1 (cyclin L1)
- CDK19 (cyclin dependent kinase 19)
- PAFAH1B1 (platelet activating factor acetylhydrolase 1b regulatory subunit 1)
- TXNIP (thioredoxin interacting protein)
- GPRC5A (G protein-coupled receptor class C group 5 member A)

Decreased expression (100):
- FN1 (fibronectin 1)
- HSPA5 (heat shock protein family A (Hsp70) member 5)
- VGF (VGF nerve growth factor inducible)
- GAPDH (glyceraldehyde-3-phosphate dehydrogenase)
- FMN1 (formin 1)
- VIM (vimentin)
- SCD (stearoyl-CoA desaturase)
- HSP90B1 (heat shock protein 90 beta family member 1)
- LOC112694756 (uncharaterized LOC112694756)
- GDF15 (growth differentiation factor 15)
- IFRD1 (interferon related developmental regulator 1)
- NPAS2 (neuronal PAS domain protein 2)
- EGR1 (early growth response 1)
- ACTG1 (actin gamma 1)
- POLR2A (RNA polymerase II subunit A)
- MKLN1 (muskelin 1)
- PDIA4 (protein disulfide isomerase family A member 4)
- PTCHD4 (patched domain containing 4)
- NPR2 (natriuretic peptide receptor 2)
- HMCN1 (hemicentin 1)
- TMTC2 (transmembrane O-mannosyltransferase targeting cadherins 2)
- MDM2 (MDM2 proto-oncogene)
- TNNC1 (troponin C1, slow skeletal and cardiac type)
- VCL (vinculin)
- SLC25A36 (solute carrier family 25 member 36)
- HBP1 (HMG-box transcription factor 1)
- CALU (calumenin)
- PGK1 (phosphoglycerate kinase 1)
- DCBLD2 (discoidin, CUB and LCCL domain containing 2)
- APP (amyloid beta precursor protein)
- KDM3A (lysine demethylase 3A)
- CALR (calreticulin)
- ABL2 (ABL proto-oncogene 2, non-receptor tyrosine kinase)
- FUS (FUS DNA/RNA binding protein)
- AHNAK (AHNAK nucleoprotein)
- WSB1 (WD repeat and SOCS box containing 1)
- TMEM123 (transmembrane protein 123)
- TBL1XR1 (TBL1X/Y related 1)
- RHEB (Ras homolog, mTORC1 binding)
- PAX3 (paired box 3)
- RAD21 (RAD21 cohesin complex component)
- RAB7A (RAB7A, member RAS oncogene family)
- IGFBP5 (insulin like growth factor binding protein 5)
- CPED1 (cadherin like and PC-esterase domain containing 1)
- DENND1A (DENN domain containing 1A)
- CANX (calnexin)
- A2M (alpha-2-macroglobulin)
- DYNC1H1 (dynein cytoplasmic 1 heavy chain 1)
- ANXA2 (annexin A2)
- EPS8 (EGFR pathway substrate 8, signaling adaptor)
- ERO1A (endoplasmic reticulum oxidoreductase 1 alpha)
- NEDD4L (NEDD4 like E3 ubiquitin protein ligase)
- ARIH1 (ariadne RBR E3 ubiquitin protein ligase 1)
- ATF6 (activating transcription factor 6)
- SMURF1 (SMAD specific E3 ubiquitin protein ligase 1)
- P4HA2 (prolyl 4-hydroxylase subunit alpha 2)
- ACTN1 (actinin alpha 1)
- IER3 (immediate early response 3)
- SFTPA2 (surfactant protein A2)
- SPAG9 (sperm associated antigen 9)
- NAV3 (neuron navigator 3)
- ICAM1 (intercellular adhesion molecule 1)
- PTGS2 (prostaglandin-endoperoxide synthase 2)
- JUN (Jun proto-oncogene, AP-1 transcription factor subunit)
- YWHAZ (tyrosine 3-monooxygenase/tryptophan 5-monooxygenase activation protein zeta)
- UBE2H (ubiquitin conjugating enzyme E2 H)
- NCOA7 (nuclear receptor coactivator 7)
- BRAF (B-Raf proto-oncogene, serine/threonine kinase)
- RLF (RLF zinc finger)
- CUX1 (cut like homeobox 1)
- TLE4 (TLE family member 4, transcriptional corepressor)
- PABPC1 (poly(A) binding protein cytoplasmic 1)
- FOSB (FosB proto-oncogene, AP-1 transcription factor subunit)
- ARL6IP1 (ARL6 interacting reticulophagy regulator 1)
- CUL1 (cullin 1)
- EMP1 (epithelial membrane protein 1)
- KDM5B (lysine demethylase 5B)
- FOS (Fos proto-oncogene, AP-1 transcription factor subunit)
- SDC2 (syndecan 2)
- FRMD5 (FERM domain containing 5)
- COL19A1 (collagen type XIX alpha 1 chain)
- AFF4 (ALF transcription elongation factor 4)
- CTNND1 (catenin delta 1)
- TNRC6B (trinucleotide repeat containing adaptor 6B)
- SDCBP (syndecan binding protein)
- TMSB10 (thymosin beta 10)
- SLC9A1 (solute carrier family 9 member A1)
- IL1RAPL1 (interleukin 1 receptor accessory protein like 1)
- ACTN4 (actinin alpha 4)
- PNRC1 (proline rich nuclear receptor coactivator 1)
- SEMA3A (semaphorin 3A)
- HELZ (helicase with zinc finger)
- LPP (LIM domain containing preferred translocation partner in lipoma)
- PLCB1 (phospholipase C beta 1)
- PFKFB4 (6-phosphofructo-2-kinase/fructose-2,6-biphosphatase 4)
- PRRC2B (proline rich coiled-coil 2B)
- MARK3 (microtubule affinity regulating kinase 3)
- MTPN (myotrophin)
- LRRC23 (leucine rich repeat containing 23)
- SLC5A3 (solute carrier family 5 member 3)

Set: Procainamide (hydrochloride)_C32
Procainamide (hydrochloride) perturbation in C32 cell line (Tahoe Therapeutics)
